# GSE80780 Beta1-vs-Beta4 Hs Islet

Organism: Homo sapiens
Source: Enrichr library Diabetes Perturbations GEO 2022
Set type: genes differentially expressed in disease samples or models against controls
Resource: https://appyters.maayanlab.cloud/#/Gene_Expression_T2D_Signatures

Up-regulated or higher (186):
ABHD8 ACVR1C ADAMTS13 AKAIN1 AKAP3 ALG6 AMY2A ANGPTL5 APLN AREG ARL6IP6 ASIC2 ATP23 ATP6V1G2 AZU1 BASP1 BMP3 BORCS8-MEF2B BTC C6 CACNG4 CARNS1 CC2D2B CCDC160 CCDC17
CCDC177 CCDC71 CCDC71L CD33 CDH18 CDK2 CDK5R1 CEL CEP295NL CFAP57 CHCHD6 CISH CITED1 CLVS1 CNTD1 CNTN4 COL24A1 COQ5 CPO CSGALNACT1 CXCL17 CXCR4 DIO1 DIRAS2 DISP1
DMRTA1 DNAH10 DNASE1L3 ERAS EXO5 FAM187A FIGNL1 FLG FNDC5 FOXO3B FRMPD4 GCOM1 GLMN GPR12 GPR156 GREM2 GRID2 HDAC10 HES1 HLA-DMB HLA-DPB1 HS6ST3 HSDL1 HTR1F HVCN1
ITM2A KCNQ3 KDM4D KLHL1 KLHL13 KLHL41 LINGO2 LNP1 LOX LVRN LY75-CD302 MAP10 MCM2 MPV17L2 MT1E MT1X MT2A MTHFSD MYCL MYOCD NBPF26 NCAN NELL2 NID2 NIPSNAP3B
NPY NRG3 NRIP3 NTHL1 NXPE1 NYNRIN P2RY14 PABPC5 PACSIN3 PCDH20 PCDHA12 PCDHA2 PCDHGA11 PCDHGB3 PCED1B PDSS1 PIGV PIH1D2 PLCB3 POLR1E PPFIBP2 PPY PRH1 PRSS1 PRSS35
PRSS48 PSAT1 PTGER3 PTGFR PTPRD PTTG1 PTX3 PUDP RIBC2 RIMBP3B RIPPLY2 RTN4RL1 RUMY1 S100A1 SAMD1 SAMD9L SAPCD2 SCN4B SCRT1 SCTR SH3RF2 SHISA4 SLC10A2 SLC13A4 SLC18B1
SLC27A2 SLC27A3 SLC35G1 SLC4A11 SMIM2 SMKR1 SOX30 SPARC SPNS2 SSH3 ST6GALNAC5 STMN2 SUGCT TAGLN3 TAS2R5 TCEA3 TCP11X1 TEK THSD7A TIMM10 TLR9 TMEM132B TMTC4 TNFSF12-TNFSF13 TRIM29
TRPM2 UNC5D VEGFD WDR4 XXYLT1 ZNF221 ZNF239 ZNF285 ZNF319 ZSCAN22 ZWINT

Down-regulated or lower (197):
FAAP24, NRXN2, MPO, ZFP92, ZNF831, LRP1B, LYVE1, AMDHD1, NMUR2, TP53I11, TMEM176A, MLPH, SIRPA, GYPE, ACSM5, RHOF, KCNIP1, FGF20, SOCS3, AMIGO3, IL3RA, NICN1, STRA6, MIA2, EFEMP1,
KCTD4, RNF148, SGK2, HHEX, TNNC2, GGT1, CSF3R, AQP12B, MYEOV, CDCA8, GOLGA6C, TBC1D3B, CALCA, BTBD19, PHLDB3, TCAP, SYT2, MS4A8, SPSB4, TM4SF1, FUT6, STX1B, CD9, SST, DUOX2,
ASIC3, CMTM2, CACNA2D4, CYP2D6, LRFN5, ASB18, TGFBI, ACRV1, LILRA4, AGT, THOP1, PSG2, NPIPB6, KCNJ9, P4HA3, CDK1, ROBO3, SALL1, PLTP, GGT5, LPAR5, HAUS5, PRDM1, GPR176, STEAP1,
ELAVL3, AMOTL1, CLDN6, CCNB3, MFSD6L, TENM2, ATP8A2, B3GAT2, ERICH4, CADM3, TMEM139, SLC44A4, KCNH8, RAB43, EIF3CL, BATF2, ZNF534, DNAH3, CNGB3, GPT, RBAK-RBAKDN, PTTG2, CDR2L, CFAP45, ALDH8A1,
CYBRD1, CARD11, NAT1, BCL6B, LAMB3, TMEM221, AQP3, CORO6, GPX3, PRSS22, SLC6A12, ARAP2, CHD5, NUTM2G, UNC13D, SLC5A4, PDE4A, MUC12, RBM38, SDC4, GP1BA, MCTP1, USP17L23, CMKLR1, ARHGDIB,
SLC18A3, DCAF8L1, KIFC1, KCNA6, ROR2, ALOX15B, RNF103-CHMP3, YIPF7, LAD1, SV2C, THY1, AUNIP, TREML2, FOXN4, XRCC3, TMEM52B, VSTM5, TMEM233, IL13, HLA-DRA, TMEM74B, NDUFC2-KCTD14, SMOC1, TGFBR2, PLXNB3,
SYNM, NR1H3, MPEG1, POC1B-GALNT4, SLC2A10, DENND6B, TMEM150B, LOXL3, SUSD2, MYOG, NEFL, EMILIN3, HOMER3, CASQ1, LRRC15, NIPAL4, GPX8, DPP4, PLEKHG1, PTGS2, TP53TG3E, CTHRC1, TJP2, PCDH10, INCA1,
PMF1-BGLAP, CBLN4, NOTCH3, P2RY6, F2RL2, GABBR2, LIPE, EDN1, UCP2, BCKDHA, LRRC7, GOLGA6A, ALOX12B, PRKG1, CKMT2, RASAL3, CHRNG, SERPINA11, MYL9, AMHR2, MAJIN, CSTF2

Study: GSE80780
